ABL1.ABL2.BLK.EPHA2.FGR.FRK.FYN.HCK.KIT.LCK.LYN.PDGFRB.SRC.SRMS.YES1 CPC013 SKB 24H:BRD-K49328571-001-04-4:10
Homo sapiens, KEA3, L1000FWD kinase drug targets library

Content: genes that change under drugs that target the kinase (L1000)

Genes (469):
ABCA1, ABCC6, ABL1, ABLIM1, ACACB, ACAT1, ACSS3, ACTA2, ACTN4, ADAM19, ADGRE5, ADM, ADORA2B, AGT, AGTR1, AHNAK, AKR1C1, AKR1C2, AKR1C3, AKR7A2, AKR7A3, AKT3, ALCAM, ALDH1A3, ALDH3A2,
ALDH5A1, ALOX5, ALOX5AP, AMIGO2, ANK2, ANKRD49, ANXA3, ANXA6, AP2B1, APOBEC3B, APOC1, APOE, AREG, ARF4, ARID1A, ASAH1, ASAP2, ATF5, ATOX1, ATP1A2, ATP1B1, AUH, AUTS2, B3GNT2, BASP1,
BCL2, BCL6, BEX1, BIN1, BLCAP, BNIP3L, BSG, BST2, C1QA, C1QB, C1R, C1S, C3, C6, C7, CA12, CAPRIN2, CAT, CAV1, CCN1, CCND1, CD163, CD164, CD24, CD79A,
CDC42, CDK12, CDKN2C, CEBPD, CEP68, CFB, CFD, CFH, CHI3L1, CHIT1, CKAP4, CKM, CLDN10, CLDN8, CLEC2B, CLIC4, CNN3, CNR1, COCH, COL10A1, COL15A1, COL1A1, COL3A1, COLEC11, COMP,
COPS7A, COQ8A, COQ9, COTL1, COX11, COX4I1, COX5B, COX7A1, CPE, CPQ, CREG1, CRELD2, CRISPLD2, CSNK1E, CSRP1, CSTA, CTBP2, CTNND1, CTSA, CTSH, CTSL, CXCL8, CYBA, DAPK1, DCBLD2,
DCLK1, DCN, DCXR, DDIT4, DEPTOR, DIAPH2, DIPK1A, DKK1, DLK1, DLX2, DNAJB2, DOK5, DPP4, DPT, DSG3, DUSP5, DUSP6, EBNA1BP2, EBP, ECD, EEF1A2, EFEMP1, EGR1, EGR2, EGR3,
EIF5A, ELK3, EML1, EMP1, EMP2, EMP3, ENC1, ENO1, ENPP2, EPHA2, EPHA3, EPHX1, EPHX2, ETFB, EYA2, F8, FAM13A, FAM171A1, FAM3C, FBLN1, FBXW7, FGB, FGG, FHL1, FKBP14,
FOSB, FOSL1, FOXF2, FRYL, FTH1, FTSJ1, GABBR2, GALNT12, GATA3, GATAD2A, GATM, GEM, GLIPR1, GLUL, GNAS, GPER1, GPI, GPM6B, GPNMB, GPRC5A, GRB14, GYPC, H2AC6, H2BC12, H2BC12L,
H2BC5, HACD1, HADHA, HBB, HCP5, HEXA, HEXB, HLA-B, HLA-C, HLA-DQA1, HLA-DQB1, HLA-F, HLA-G, HMGA2, HMOX1, HOXB2, HSD17B11, ICAM1, IER3, IFNGR1, IGBP1, IGF2BP3, IGFBP3, IGFBP6, IGHD,
IGHM, IGKV1-5, IGL, IGLV2-23, IL1R1, IL27RA, IMPA2, INHBA, INPP4B, INSM1, IRF4, ISG20, ITGA6, ITGB5, JAG1, JMJD6, KCTD12, KLF2, KLF4, KLF6, KLHL41, KLK6, KPNA2, KRT14, KRT16,
KRT18, KRT6A, KRT6B, LACTB2, LAMA4, LAMC2, LAMP2, LDLR, LEFTY1, LEPR, LETMD1, LGALS3BP, LIF, LIMCH1, LIPG, LMNA, LOXL1, LPXN, LTBP2, LTF, LUM, LYZ, MAF, MAFF, MAGEA12,
MAGEA3, MAGEA6, MAGED1, MAN1A1, MAOA, MAP2K3, MARCKS, MARCKSL1, MATN2, MB, MBD2, ME2, MEF2C, MEIS2, MFAP2, MFAP4, MICAL2, MID1, MIR22HG, MLLT11, MME, MMP1, MMP9, MNAT1, MOCOS,
MPP1, MRPL12, MS4A4A, MSRB1, MXRA5, MYBPC1, MYH10, MYH9, MYO6, MYOT, NDRG1, NDUFV1, NEB, NELL2, NOL3, NPC1, NPY1R, NQO1, NQO2, NR2F2, NRG1, NT5E, OGT, OLFM1, OLFM4,
OXA1L, P4HB, PAX6, PCOLCE, PDE4DIP, PDHA1, PDZK1IP1, PDZRN3, PEA15, PENK, PGK1, PHGDH, PHLDA1, PI3, PIK3R1, PIP4K2B, PLAAT3, PLAAT4, PLAT, PLCB1, PLCL2, PLPP3, PMP22, PPBP, PPIC,
PPP1R1A, PRKAR2B, PROM1, PRSS23, PRSS3, PSMB8, PSMB9, PTDSS1, PTGER4, PTGS1, QKI, RARRES1, RARRES2, RFC2, RGS2, RGS4, RGS5, RHCG, RHOC, RNASE4, RNASET2, RNF128, RNF139, RPL31, RRAGD,
RUBCNL, RUNX1T1, S100A10, S100A11, S100A2, S100P, SCD, SCG5, SEC61G, SEC62, SELENBP1, SERPINB5, SERPINE1, SERPINF1, SERPING1, SESN1, SFRP1, SGCE, SH3BGRL3, SLA, SLC12A7, SLC1A3, SLC20A1, SLC25A14, SLC25A4,
SLC25A6, SLC2A5, SLC6A14, SLN, SMAD7, SMARCD3, SMPDL3A, SMURF2, SNX7, SOD2, SORD, SOX11, SPON1, SPRR1B, SQOR, SREBF1, SRP72, SRSF6, SSBP2, SSR3, ST3GAL5, ST6GAL1, STAR, STAT3, STAT5B,
STK17A, STMN1, SUCLG1, SULF1, SYT1, TATDN2, TBC1D9, TCF4, TFF1, TFRC, TGFB1, TGFBR2, TGFBR3, THBS1, TIMP3, TIPARP, TKTL1, TMOD1, TMT1A, TNFAIP8, TNFSF4, TNNC2, TNPO1, TPD52, TPD52L1,
TPM1, TPM4, TSPAN7, TTC28, TTN, TUBB6, TXNIP, UAP1, UQCRB, UQCRC2, WEE1, WFDC1, WNT5A, WSB2, WT1, WWTR1, ZFP36L1, ZNF331, ZYX
